Organism: Homo sapiens
Source: BioGRID ORCS
Library: Liu Human CRISPR Knockout Library (CRISPRn H1 H2, H1/H2) (CRISPRn, knockout, Cas9)
Format: Pool, positive and negative selection
Genes scored: 18460
Analysis: MaGeCK
Hit criterion: Score.1 (Log10 (p-value)) <= -3.0 OR Score.1 (Log10 (p-value)) >= 3.0
Study: Shu S (2020), PMID 32416067

Hits (123):
- TADA2B (transcriptional adaptor 2B): Log10 (p-value) 6.59
- EFR3A (EFR3 homolog A): Log10 (p-value) 6.59
- IMPDH2 (inosine monophosphate dehydrogenase 2): Log10 (p-value) 6.59
- HABP2 (hyaluronan binding protein 2): Log10 (p-value) 5.07
- CRAMP1 (cramped chromatin regulator 1): Log10 (p-value) 4.98
- ELL (elongation factor for RNA polymerase II): Log10 (p-value) 4.29
- ATXN7 (ataxin 7): Log10 (p-value) 3.99
- CFAP70 (cilia and flagella associated protein 70): Log10 (p-value) 3.98
- WDR74 (WD repeat domain 74): Log10 (p-value) 3.97
- IER5L (immediate early response 5 like): Log10 (p-value) 3.96
- CHP1 (calcineurin like EF-hand protein 1): Log10 (p-value) 3.95
- ARIH1 (ariadne RBR E3 ubiquitin protein ligase 1): Log10 (p-value) 3.86
- MIDEAS (mitotic deacetylase associated SANT domain protein): Log10 (p-value) 3.78
- DPP9 (dipeptidyl peptidase 9): Log10 (p-value) 3.73
- THG1L (tRNA-histidine guanylyltransferase 1 like): Log10 (p-value) 3.68
- SPAG7 (sperm associated antigen 7): Log10 (p-value) 3.68
- H1-4 (H1.4 linker histone, cluster member): Log10 (p-value) 3.68
- SGF29 (SAGA complex associated factor 29): Log10 (p-value) 3.67
- PRPF4 (pre-mRNA splicing tri-snRNP complex factor PRPF4): Log10 (p-value) 3.6
- ZFHX2 (zinc finger homeobox 2): Log10 (p-value) 3.56
- KIF18A (kinesin family member 18A): Log10 (p-value) 3.52
- TUBB (tubulin beta class I): Log10 (p-value) 3.5
- DHDDS (dehydrodolichyl diphosphate synthase subunit): Log10 (p-value) 3.5
- PBRM1 (polybromo 1): Log10 (p-value) 3.49
- EPB41L2 (erythrocyte membrane protein band 4.1 like 2): Log10 (p-value) 3.48
- USP22 (ubiquitin specific peptidase 22): Log10 (p-value) 3.48
- MSANTD4 (Myb/SANT DNA binding domain containing 4 with coiled-coils): Log10 (p-value) 3.46
- IKZF2 (IKAROS family zinc finger 2): Log10 (p-value) 3.45
- DCDC2B (doublecortin domain containing 2B): Log10 (p-value) 3.43
- SENP8 (SUMO peptidase family member, NEDD8 specific): Log10 (p-value) 3.43
- EMD (emerin): Log10 (p-value) 3.42
- KIRREL1 (kirre like nephrin family adhesion molecule 1): Log10 (p-value) 3.39
- SPPL3 (signal peptide peptidase like 3): Log10 (p-value) 3.39
- BUD23 (BUD23 rRNA methyltransferase and ribosome maturation factor): Log10 (p-value) 3.37
- ENO1 (enolase 1): Log10 (p-value) 3.31
- ELOA (elongin A): Log10 (p-value) 3.25
- TPD52L1 (TPD52 like 1): Log10 (p-value) 3.19
- EZH2 (enhancer of zeste 2 polycomb repressive complex 2 subunit): Log10 (p-value) 3.15
- ID4 (inhibitor of DNA binding 4): Log10 (p-value) 3.15
- UBE2I (ubiquitin conjugating enzyme E2 I): Log10 (p-value) 3.13
- SNRPG (small nuclear ribonucleoprotein polypeptide G): Log10 (p-value) 3.12
- EFTUD2 (elongation factor Tu GTP binding domain containing 2): Log10 (p-value) 3.09
- HELZ (helicase with zinc finger): Log10 (p-value) 3.08
- CCDC6 (coiled-coil domain containing 6): Log10 (p-value) 3.08
- ARID1A (AT-rich interaction domain 1A): Log10 (p-value) 3.08
- IFNA21 (interferon alpha 21): Log10 (p-value) 3.07
- SMC3 (structural maintenance of chromosomes 3): Log10 (p-value) 3.04
- RRP15 (ribosomal RNA processing 15 homolog): Log10 (p-value) 3.02
- RAB35 (RAB35, member RAS oncogene family): Log10 (p-value) 3.01
- RIN1 (Ras and Rab interactor 1): Log10 (p-value) -3
- PRND (prion like protein doppel): Log10 (p-value) -3.01
- RHOD (ras homolog family member D): Log10 (p-value) -3.02
- TOMM70 (translocase of outer mitochondrial membrane 70): Log10 (p-value) -3.03
- COX8A (cytochrome c oxidase subunit 8A): Log10 (p-value) -3.03
- MRRF (mitochondrial ribosome recycling factor): Log10 (p-value) -3.03
- PPP3R1 (protein phosphatase 3 regulatory subunit B, alpha): Log10 (p-value) -3.04
- CS (citrate synthase): Log10 (p-value) -3.05
- KDM2A (lysine demethylase 2A): Log10 (p-value) -3.07
- IREB2 (iron responsive element binding protein 2): Log10 (p-value) -3.07
- GPATCH3 (G-patch domain containing 3): Log10 (p-value) -3.08
- PANK2 (pantothenate kinase 2): Log10 (p-value) -3.1
- SEM1 (SEM1 26S proteasome subunit): Log10 (p-value) -3.12
- ROCK2 (Rho associated coiled-coil containing protein kinase 2): Log10 (p-value) -3.12
- WDR7 (WD repeat domain 7): Log10 (p-value) -3.12
- PSMD13 (proteasome 26S subunit, non-ATPase 13): Log10 (p-value) -3.14
- POTED (POTE ankyrin domain family member D): Log10 (p-value) -3.15
- MIB1 (MIB E3 ubiquitin protein ligase 1): Log10 (p-value) -3.16
- USP9X (ubiquitin specific peptidase 9 X-linked): Log10 (p-value) -3.17
- UBA6 (ubiquitin like modifier activating enzyme 6): Log10 (p-value) -3.17
- STARD5 (StAR related lipid transfer domain containing 5): Log10 (p-value) -3.19
- NAA80 (N-alpha-acetyltransferase 80, NatH catalytic subunit): Log10 (p-value) -3.19
- BANF2 (BANF family member 2): Log10 (p-value) -3.21
- BEND3 (BEN domain containing 3): Log10 (p-value) -3.23
- SLC29A2 (solute carrier family 29 member 2): Log10 (p-value) -3.24
- LIMK2 (LIM domain kinase 2): Log10 (p-value) -3.26
- TBC1D23 (TBC1 domain family member 23): Log10 (p-value) -3.3
- NDUFV1 (NADH:ubiquinone oxidoreductase core subunit V1): Log10 (p-value) -3.35
- MRPL17 (mitochondrial ribosomal protein L17): Log10 (p-value) -3.35
- GTF2H1 (general transcription factor IIH subunit 1): Log10 (p-value) -3.37
- TAF6 (TATA-box binding protein associated factor 6): Log10 (p-value) -3.39
- ZFAT (zinc finger and AT-hook domain containing): Log10 (p-value) -3.44
- RIC8A (RIC8 guanine nucleotide exchange factor A): Log10 (p-value) -3.46
- CNOT12 (CCR4-NOT transcription complex subunit 12): Log10 (p-value) -3.46
- PSMG1 (proteasome assembly chaperone 1): Log10 (p-value) -3.46
- MAU2 (MAU2 sister chromatid cohesion factor): Log10 (p-value) -3.47
- RHOA (ras homolog family member A): Log10 (p-value) -3.47
- MUC2 (mucin 2, oligomeric mucus/gel-forming): Log10 (p-value) -3.5
- TRPC4AP (transient receptor potential cation channel subfamily C member 4 associated protein): Log10 (p-value) -3.5
- RCE1 (Ras converting CAAX endopeptidase 1): Log10 (p-value) -3.52
- STARD10 (StAR related lipid transfer domain containing 10): Log10 (p-value) -3.52
- MXD1 (MAX dimerization protein 1): Log10 (p-value) -3.53
- NFU1 (NFU1 iron-sulfur cluster scaffold): Log10 (p-value) -3.54
- HUS1 (HUS1 checkpoint clamp component): Log10 (p-value) -3.57
- JTB (jumping translocation breakpoint): Log10 (p-value) -3.64
- TFRC (transferrin receptor): Log10 (p-value) -3.65
- SNTB2 (syntrophin beta 2): Log10 (p-value) -3.68
- ZNF506 (zinc finger protein 506): Log10 (p-value) -3.68
- CENPM (centromere protein M): Log10 (p-value) -3.72
- EHBP1L1 (EH domain binding protein 1 like 1): Log10 (p-value) -3.8
- ATP5PO (ATP synthase peripheral stalk subunit OSCP): Log10 (p-value) -3.91
- FBXO11 (F-box protein 11): Log10 (p-value) -3.93
- PAFAH1B2 (platelet activating factor acetylhydrolase 1b catalytic subunit 2): Log10 (p-value) -3.96
- POTEE (POTE ankyrin domain family member E): Log10 (p-value) -3.97
- OR9I1 (olfactory receptor family 9 subfamily I member 1): Log10 (p-value) -4.05
- SYNPR (synaptoporin): Log10 (p-value) -4.06
- SMG9 (SMG9 nonsense mediated mRNA decay factor): Log10 (p-value) -4.09
- TFAP2C (transcription factor AP-2 gamma): Log10 (p-value) -4.14
- BRD2 (bromodomain containing 2): Log10 (p-value) -4.16
- PAWR (pro-apoptotic WT1 regulator): Log10 (p-value) -4.24
- CRKL (CRK like proto-oncogene, adaptor protein): Log10 (p-value) -4.25
- PPP1CA (protein phosphatase 1 catalytic subunit alpha): Log10 (p-value) -4.27
- COG7 (component of oligomeric golgi complex 7): Log10 (p-value) -4.34
- NUMA1 (nuclear mitotic apparatus protein 1): Log10 (p-value) -4.34
- MED19 (mediator complex subunit 19): Log10 (p-value) -4.66
- HTRA2 (HtrA serine peptidase 2): Log10 (p-value) -4.74
- SMIM24 (small integral membrane protein 24): Log10 (p-value) -4.75
- VPS45 (vacuolar protein sorting 45 homolog): Log10 (p-value) -4.75
- MED26 (mediator complex subunit 26): Log10 (p-value) -4.78
- SBNO1 (strawberry notch homolog 1): Log10 (p-value) -4.82
- MED24 (mediator complex subunit 24): Log10 (p-value) -4.87
- CDK4 (cyclin dependent kinase 4): Log10 (p-value) -6.59
- GTF2H5 (general transcription factor IIH subunit 5): Log10 (p-value) -6.59
- EP300 (EP300 lysine acetyltransferase): Log10 (p-value) -6.59

Screen: Increased/decreased drug resistance in SUM159R, JQ1 20 µM
Genes with a negative score are depleted upon KO and represent genes whose loss increases sensitivity to JQ1 in a BBDI-resistant cell line.|Genes with a positive score are enriched upon KO and represent genes whose loss decreases sensitivity to JQ1 in a BBDI-resistant cell line.
Cells: SUM159R (Breast Cancer Cell Line)
Setup: Drug Exposure, 5 Passages, JQ1 20 µM
Phenotype: response to chemicals
